Organism: Homo sapiens
Source: KEA3, kinase perturbations GEO library
Content: genes that change after a single kinase is perturbed (GEO study)

Genes (335):
VIM, H2AZ1, CTSV, LAMA3, DLGAP5, CDCA3, HGSNAT, WASF1, FAT4, CXCL1, SLC5A3, FZD2, IFI16, MCM5, STC1, KRT14, CDC20, CDK1, FPGS, SUCLG2, VLDLR, ECT2, TTPAL, ADH5, SERPINA3,
ACADVL, GSDME, TOP2A, IGFBP6, KIF18A, FYCO1, SDCBP, RNASEH2A, KIF20A, TACC3, TSPAN4, TMCO1, CDK2, PSRC1, BUB1B, DSG2, DHFR, BIRC5, CLCA2, TGFB1I1, CENPM, TTK, CKAP2, ESYT1, PBK,
NEK2, GOLGA8B, DPYSL2, DPYD, CDC45, DEGS1, CYB5B, NCAPD2, POSTN, HAUS4, IGFBP3, LOX, FANCI, TSPAN1, KIF11, APP, ACSL4, ZNF271P, DDX39A, OIP5, TCEAL9, SATB1, ATP10D, RTEL1, EIF2AK3,
KCNB1, BACE1, TMSB15B, FANCG, RRM1, TREM1, WNT5A, HEG1, UGP2, GINS1, KIF20B, AOX1, ZNF395, NEMP1, ESPL1, EPB41L2, SYPL1, CCNG1, KCTD14, DEK, FN1, PRR11, ANP32E, SYNE2, TAB2,
FAM8A1, APOLD1, CCNB1, ENO2, CASP7, HMGB3, TIMP1, GAS1, AXL, UNG, VKORC1, SPC25, MYBL2, ZWINT, FKBP9, TNNI2, SOAT1, SRPX, FUT8, COL4A2, HMGB3P1, LSM2, BEX3, AURKB, KIFC1,
RRAGA, MCM2, RRAS, WLS, FBXL2, NUP43, PLK1, CENPI, CCNA2, PLAAT3, ANG, CDCA8, DTYMK, CTNNB1, FSTL1, FBN2, NFIL3, FAM222B, KIF15, PID1, SMC4, SHCBP1, SMC2, NUPR1, MALL,
NDRG1, PGM1, SLC16A1, POLD1, ZC3H12A, ERVMER34-1, FADS1, NNMT, BNIP3, NT5E, NCAPH, MCM7, EGFR, CENPE, PRPS2, ZMYM3, NFIB, SLC27A3, RRM2, SLK, TNIP1, CENPF, DDB2, DNAJB6, COL17A1,
CDKN3, ITGA6, LOC100505584, IMPA2, SMTN, LTBP1, HMGB2, DSN1, CARHSP1, GPSM2, CKAP4, HPCAL1, GNG12, SPDL1, EMP3, APOBEC3C, KCNJ15, HJURP, APLP2, THOC6, TRIP13, RPA3, GJA1, PTTG3P, CD59,
MT1F, CTNNAL1, FNDC3B, KIF14, GGH, WDR41, PTTG1, CCNB2, IGFBP7, TWSG1, APOBEC3B, ASPM, CXCL3, RFX5, DCN, LMNB1, DEPDC1, CA9, GINS4, HACD3, CDC25C, TMEM97, CKS1B, CIT, SLC35A1,
DYNLT3, NAV2, SLC35D1, MELK, MET, EMC9, REEP4, ITGA5, TMEM45A, MDFIC, GLYR1, GINS2, RFC4, NSD2, NCAPG2, KIF4A, ASF1B, CXCL2, CAVIN3, TOM1L1, LAMC1, NUSAP1, CA12, PTX3, LHFPL6,
MPHOSPH9, CADPS2, PLOD2, ZBED2, FAM114A1, SMS, PARPBP, PLSCR4, PRIM1, RAD51AP1, AURKA, HMGA2, TK1, SLC6A8, MOB1A, LAMB1, BNIP3L, SMCO4, FOXM1, PHGDH, WIPI1, CXCL8, HTRA1, ADD3, UBE2C,
BIK, TROAP, UBE2E3, COL4A1, CAPRIN2, GOLGA8H, HMMR, MEA1, SGCE, CLNS1A, KIF18B, STC2, JAM3, MKI67, SPAG5, CKS2, CENPU, FLOT2, KTN1, CREB3L2, DRAM1, SPOCK1, ANPEP, PEG10, KIF2C,
RLF, MTMR6, NCAPG, RAF1, MT1X, NEAT1, PIMREG, MBNL1, CEP55, JPT2, LIG1, TMEM267, MAP3K7CL, CIB1, NDC80, TPX2, RAC1, LAMP1, SERPINE2, ACOX2, PDZK1IP1, WASF2, SLC7A11, QKI, PRC1,
CSRP2, SPAG4, CMTM6, PLK4, RACGAP1, PCLAF, KIF23, SGK1, RNASE4, ERF

Set: SYK DEPLETION HUMAN GSE16200 SAMPLE 63
